Organism: Homo sapiens
Source: Enrichr library LINCS L1000 Chem Pert Consensus Sigs
Set type: genes differentially expressed after treatment with a drug or compound
Resource: https://maayanlab.cloud/sigcom-lincs/#/Download

Up-regulated or higher (246):
A2M, ABCA8, ACAA1, ACBD3, ACKR3, ACSL1, ADD3, ADIRF, AGT, AIFM1, AK1, AKAP8L, ALB, ANKRD46, AQP1, AREG, ASAH1, ASNS, ASPN, ASS1, ATF3, ATP6AP1, ATP6AP2, ATP6V1B2, ATP6V1H,
B4GALT4, BCAP31, BCL10, BEX1, BNIP3L, BTG1, C1S, C7, CASP3, CAT, CCL19, CCL2, CCNG2, CENPU, CH25H, CHCHD7, CHI3L1, CHIC2, CKM, CLCN3, CLDN10, CLEC11A, CLIC5, CLU, CMTM6,
COL11A1, COL14A1, COPB1, COQ8A, CPM, CRABP1, CREG1, CRISPLD2, CRP, CRYAB, CTH, CTR9, CXCL13, CYP51A1, CYTH1, DAAM1, DAB2, DACT1, DCN, DDIT4, DEFB1, DHCR24, DLK1, DMTF1, DNAJB6,
DNAJC6, EGR3, ENPP2, ERG28, ERP29, ERP44, F13A1, FABP4, FAM53C, FAM8A1, FASTKD5, FBLN2, FBXO21, FGA, FKBP14, FYN, GABARAPL1, GABARAPL2, GC, GCA, GCH1, GMNN, GPNMB, GREB1, GSTM3,
GTF2B, HACD2, HBEGF, HBP1, HERPUD1, HLX, HMGCR, HOMER1, HP, HSD11B1, HSPB8, IDI1, IFT20, IGF1, IGFBP2, IL1R1, IL1RAP, IL6, IMPA1, INHBE, IP6K2, ITM2A, JMJD6, KCTD12, KDM3A,
KIFAP3, KLHL24, LAGE3, LAMTOR3, LEPROTL1, LGALS4, LGMN, LMCD1, LUM, LY96, MAOB, MAP1LC3B, MFAP5, MGST3, MOAP1, MPC1, MSMO1, MT1M, NAP1L3, NARF, NAT1, NFIL3, NNMT, NOSIP, NRBF2,
NSDHL, ODC1, PAPSS2, PCK1, PDGFRA, PEBP1, PEG3, PHTF2, PLA2G2A, PLEKHM1, PLLP, PNMA1, PPP1R12A, PSAT1, PTGDS, PTGER4, PTN, PTX3, RAD9A, RADX, RAMP1, RAP2A, RBP4, RDH11, RGL1,
RLF, RNF34, RPS6KA2, RRAGC, RSRP1, RYBP, SACM1L, SARAF, SCGB1D2, SCGB2A1, SCML1, SCNN1A, SEC24A, SEC24C, SERPINA1, SERPINA3, SERPINA5, SERPING1, SFRP4, SH3YL1, SHOC2, SLC19A2, SLC1A4, SLC25A4, SLC30A1,
SLC33A1, SLC9A6, SORT1, SPINK1, SPP1, SQLE, SSR4, STK17A, STMN1, STX12, SYT1, TBPL1, TERF2IP, TGDS, TIAM1, TIPARP, TLE4, TMED5, TMEM41B, TMEM59, TMEM70, TMT1A, TNFAIP6, TOB1, TRIB1,
TSC22D3, TTR, TUBB2B, TXLNA, UAP1, UBE2S, UFL1, UGCG, VCL, VDR, VNN1, VPS4B, WDR47, WIF1, WIPI1, WT1, XBP1, YPEL5, YTHDF3, ZBTB11, ZNF768

Down-regulated or lower (245):
ABCC1, ACP6, ADAM8, ADGRG6, ADORA2B, AHNAK, AKAP12, AKR1B1, AKR1B10, ALDH1A1, ALDH3A1, ALDH3B2, ALG8, ANP32A, ANXA1, APOC1, AQP3, AR, ARHGAP29, ARHGDIA, ARHGDIB, ARL4C, ARNT2, ATXN10, AXL,
BANF1, BASP1, BMP4, CA9, CABIN1, CALML5, CAPG, CAPN2, CASP1, CAV1, CCDC86, CCND2, CD37, CD44, CDC42SE1, CDCP1, CEACAM6, CELSR1, CLNS1A, COL7A1, COMT, CPVL, CSF3R, CSGALNACT1, CSTA,
CTBP2, CYB561, CYBA, CYP24A1, CYP4B1, DACH1, DCLK1, DCT, DDR1, DKK1, DLG5, DLGAP5, EGLN3, EIF2S3, EIF5A, EML3, EMP3, ERBIN, EREG, EXOSC4, F3, FABP7, FAM86B1, FASN, FAT1,
FBN2, FCGBP, FHL2, FJX1, FRY, FSTL1, FUT8, FXYD5, GABBR1, GALNT14, GDPD5, GGA2, GGT1, GJA1, GLIPR1, GPRC5A, GPSM3, GSAP, HDGF, HDGFL3, HLA-DQB1, HMGA1, HMGA2, HOMER3, HSPA1A,
HSPG2, IGF1R, IGFBP4, IGFBP6, ITGA3, ITGA5, ITGB4, ITPR1, ITPR3, JADE2, JCHAIN, KANK1, KANK2, KBTBD11, KCNJ16, KRT18, KRT5, KRT6A, KRT81, LAMA5, LAMC1, LDHB, LOXL2, LPXN, LRP4,
LTF, LY6E, LYZ, MET, MGST2, MICALL1, MLLT11, MLLT3, MRPL57, MRPS14, MRPS2, MRPS34, MSMB, MTMR11, MUC4, MYO10, NANOG, NBEA, NBPF10, NCOR2, NEDD4, NETO2, NFE2L3, NME4, NOL3,
NOL6, NOLC1, NSMAF, NXN, OLFML2A, OPHN1, OXTR, PBX1, PDE4D, PDE8B, PDGFC, PERP, PFAS, PGGHG, PHKA1, PHLDA1, PLAAT4, PLAC8, PLAT, PLIN2, PLK2, PMM2, POLE2, POLR1E, PON3,
POSTN, PPDPF, PRODH, PTGS2, PTPRF, PTPRK, PUM3, PUS7, PXDN, PYCARD, RAC2, RCN1, RFC3, RIN2, RRS1, RXRA, S100A10, S100A11, S100A2, S100A7, S100A8, S100A9, SCD5, SCGB1A1, SCRN1,
SDC1, SEC14L2, SERHL2, SET, SFMBT1, SFN, SH3BP4, SHC1, SLC11A2, SLC29A1, SLC2A4RG, SLC5A6, SLC7A1, SLCO1B3, SMG7, SPRR1B, SRM, SRSF1, STK10, STOML2, TACSTD2, TAGLN2, TFDP1, TFPI2, TGFB1,
TGFBI, TLN1, TMC5, TMEM123, TNFRSF21, TNFSF10, TP53, TPBG, TPM4, TRIM14, TRIP6, TSKU, TYMP, TYRP1, UBE2E3, UCHL1, WNT5B, ZC3H4, ZNF532, ZNF544

Gene set: JP-4-043
